Set: Genes Up-Regulated In Genes Changed In Fragile X Syndrome iPSCs Vs Fibroblasts GSE21348
Species: Homo sapiens
Database: Enrichr library HDSigDB Human 2021
Study: GSE21348
Set type: gene signatures collected for Huntington's disease research
Resource: https://www.hdinhd.org/

Genes (1560):
AAAS AASS ABCG2 ABHD12B ABHD17B ABHD18 ABI2 ABLIM1 ACAA2 ACADM ACAT2 ACBD7 ACER2 ACOXL ACTA1 ACVR2B ADAM22 ADAMTS16 ADAMTS19 ADCY1 ADCY2 ADCYAP1R1 ADD2 ADGRL1 ADGRL3
ADGRV1 ADNP2 ADSL AFAP1L2 AFDN AFF1 AFMID AGO1 AGPAT4 AGPAT5 AGTPBP1 AHCY AHCYL2 AIF1L AIFM1 AK4 AK4P3 AK7 AKAP5 AKAP8L AKIRIN1 ALDH3A2 ALDH5A1 ALDOC ALG13
ALG6 ALMS1 ALOX5 ALPK3 ALPL ALX1 AMER1 AMT ANAPC1 ANGEL1 ANGPT2 ANK3 ANKEF1 ANKLE1 ANKRD1 ANKRD46 ANKRD6 ANKS1A ANO5 ANP32A ANP32CP ANP32E ANXA3 AP1G2 AP1M2
APEH APLNR APOC1 APOO AQR ARFGEF1 ARG2 ARHGAP19 ARHGAP42 ARHGEF16 ARHGEF26 ARHGEF39 ARHGEF9 ARID3A ARID3B ARL5B ARL6IP1 ARRB2 ARSG ARVCF AS3MT ASH2L ASRGL1 ASS1 ATAD5
ATCAY ATF7IP ATF7IP2 ATG4C ATIC ATL2 ATP12A ATP1A2 ATP1A3 ATP1B1 ATP1B2 ATP7B ATP8A1 ATRNL1 ATXN7L1 AUNIP AURKB AUTS2 AXIN2 AZIN1 B3GALT1 B3GALT5 B3GNT7 B4GALNT3 B4GALT6
BAIAP2L1 BAK1 BAMBI BCAT1 BCL11A BCL2L11 BCL2L12 BCL2L14 BEND3 BEND4 BEND5 BEX1 BEX2 BLM BLMH BMP7 BMPR1A BORA BPHL BRD7 BRIP1 BRSK1 BRWD3 BST2 BUB1
BUB1B C3AR1 CA14 CA2 CAAP1 CACHD1 CACNA2D2 CADM4 CADPS CALB1 CALCR CAMKMT CAMKV CAPN6 CARD11 CBR4 CBS CBX2 CBX5 CCDC134 CCDC136 CCDC138 CCDC141 CCDC169-SOHLH2 CCDC181
CCDC3 CCDC77 CCDC88C CCNB1 CCNB1IP1 CCNB2 CCNC CCND2 CCNE1 CCNF CCNJ CD200 CD24 CD2AP CDC23 CDC25C CDC7 CDCA7 CDCA7L CDH1 CDH3 CDH8 CDK1 CDK5RAP1 CDON
CDS1 CEBPZ CECR2 CELSR1 CELSR2 CELSR3 CEMIP2 CENPA CENPE CENPF CENPH CENPI CENPV CEP152 CEP44 CEP68 CEP78 CEP85 CER1 CERS4 CERS6 CETN3 CFAP263 CGN CGNL1
CHD7 CHEK1 CHEK2 CHML CHMP4C CHRFAM7A CHRM3 CHRNA5 CHRNA7 CHRNB1 CHST15 CHST4 CHST5 CHST6 CHST9 CIAPIN1 CIB2 CIMAP3 CKAP2 CKAP5 CKB CKMT1A CKMT1B CKS1B CKS2
CLASP2 CLCN4 CLCN5 CLDN10 CLDN6 CLDN7 CLMN CLTRN CLYBL CMAS CMTM4 CNDP2 CNIH2 CNKSR2 CNMD CNOT1 CNPY2 CNPY3 CNTN1 CNTNAP3 CNTNAP3B CNTNAP3C CNTRL COBL COCH
COL26A1 COPG2 COPS7B COQ5 CORO2A COX17 CPAP CPNE4 CPSF3 CPSF4 CPT2 CPVL CRABP1 CRABP2 CREB3L4 CRHR1 CRIPTO CRIPTO3 CRISPLD1 CRKL CRMP1 CSE1L CSNK2A1 CSNK2A3 CSRNP3
CSTF3 CTBP2 CTDSPL2 CTH CTNNB1 CTNND2 CTPS2 CTSL CTSV CWF19L1 CXADR CXCR4 CYB5R2 CYFIP2 CYP26A1 CYP2R1 CYP2S1 CYRIB CYYR1 DAAM1 DAPK1 DARS2 DBT DCAF15 DCLK1
DCP2 DCPH1 DCTPP1 DCXR DDX11 DDX11L8 DDX12P DDX25 DDX39B DDX46 DEPDC1B DFFA DHCR24 DHCR7 DHRS11 DHRS13 DHTKD1 DHX33 DHX36 DICER1 DIPK1B DLGAP1 DLGAP5 DLK1 DLX5
DMKN DNA2 DNAAF2 DNMT3A DNMT3B DOLPP1 DPH6 DPPA2 DPPA3 DPPA4 DPYSL3 DRC11 DSC2 DSC3 DSCC1 DSG2 DTNB DTWD2 DTX4 DUS4L DYSF E2F5 ECHDC3 ECT2 EDNRB
EDRF1 EED EFCAB10 EFHD1 EFNA3 EGFLAM EGLN3 EIF4E3 ELAPOR2 ELF3 ELMO1 ELOVL6 EMB ENOPH1 ENPP5 ENSA EOMES EPB41 EPB41L4A EPB41L4B EPCAM EPHA1 EPHA7 EPHX2 EPHX3
ERBB3 ERC2 ESCO1 ESPL1 ESRP1 ESRP2 ESRRG ETV4 EXOSC1 EXOSC2 EXOSC5 EXTL3 EYA1 EZH2 F11R FABP5 FABP5P3 FABP7 FAHD2A FAHD2B FAM117A FAM117B FAM124A FAM161A FAM169A
FAM174B FAM184A FAM221A FAM222B FAM234B FANCD2 FANCI FANCL FAR2 FASTKD1 FBL FBXL13 FBXO16 FBXO22 FCHO1 FDFT1 FDPS FGD4 FGD6 FGF12 FGF13 FGF19 FGFBP3 FGFR2 FGFR3
FGFR4 FHDC1 FHIP1A FIGN FIGNL2 FKBP5 FLAD1 FLRT3 FLVCR1 FLVCR2 FNBP1L FOXH1 FOXO1 FOXRED1 FREM1 FREM2 FRMD4B FSD1 FUBP1 FUCA1 FUS FXN FXYD6 FXYD6P3 FZD3
FZD5 G2E3 GABBR1 GABRA5 GABRB3 GABRP GABRQ GAL GALNT13 GALNT3 GAP43 GARNL3 GART GATM GCA GCDH GCH1 GCNT2 GCSH GDAP1 GDF3 GEMIN2 GGA2 GGT1 GGT2P
GGT3P GGTLC1 GGTLC2 GGTLC3 GINS1 GINS4 GJA1 GJA5 GLB1L2 GLB1L3 GLCCI1 GLDC GLI1 GLMN GLO1 GLS2 GMNN GNAL GNG4 GOT2 GPBP1 GPC2 GPC3 GPC4 GPLD1
GPM6A GPM6B GPR160 GPR19 GPR63 GPRC5B GPRC5C GPT2 GPX2 GRB7 GREB1 GRID2 GRIK5 GRIP1 GRK3 GRM4 GRPEL2 GRTP1 GSTCD GSTO2 GSTP1 GSTZ1 GTF2E1 GTF3C2 GTPBP1
GTPBP3 H1-1 H1-2 H1-3 H1-4 H1-5 H1-6 H2AC12 H2AC18 H2AC19 H2AC20 H2AC21 H2AC4 H2AC8 H2BC10 H2BC13 H2BC18 H2BC21 H2BC4 H2BC5 H2BC6 H2BC7 H2BC8 H3-3A H3-5
H3C13 H3C14 H3C15 H3C2 H4C1 H4C11 H4C12 H4C13 H4C14 H4C15 H4C16 H4C2 H4C3 H4C4 H4C5 H4C6 H4C8 H4C9 HACL1 HADH HAND1 HASPIN HAUS4 HAUS6 HDAC1
HDAC2 HDHD2 HDHD5 HELB HELLS HEY2 HIC2 HILPDA HJURP HMGB2 HMGB3 HMGCR HMGCS1 HMGN1 HMGN3 HMGN5 HMMR HNRNPA0 HNRNPA1 HNRNPA1L2 HNRNPA1L3 HNRNPA2B1 HNRNPA3 HNRNPC HNRNPCL1
HNRNPCL2 HNRNPCL4 HNRNPD HNRNPH1 HNRNPM HOMER1 HOOK1 HPGD HPS3 HS6ST2 HSD17B7 HSDL1 ICA1 ICE2 IDH1 IFITM1 IFITM3 IGDCC3 IGF1R IGF2 IGF2BP1 IGF2BP3 IGFBP2 IGFBPL1 IGSF1
IGSF3 IGSF9 IGSF9B IL17RD IL23A ILF2 IMPA2 INA INAVA INCENP INO80C INPP5D INPP5F INTS2 INTS8 IPO11 IPO9 IQCB1 IQGAP2 IREB2 IRS4 ISL1 ISYNA1 ITGA2B ITGA7
ITGA9 ITGB1BP2 ITGB3BP ITM2A ITSN1 IVNS1ABP IWS1 JADE3 JARID2 JPH1 JPT1 JPT2 KBTBD7 KCNJ3 KCNK1 KCNK5 KCNMB4 KCNN1 KCNQ2 KCNS3 KCTD14 KDM1A KDM2B KDM3B KDM5B
KDR KEL KIAA0040 KIAA1671 KIAA1958 KIF11 KIF15 KIF1A KIF20B KIF21A KIF22 KIF4A KIF4B KIF5A KIF5C KLF8 KLHDC3 KLHL14 KLHL23 KLHL3 KLHL4 KLHL7 KLRG1 KMT5C KNOP1
KNSTRN KNTC1 KPNA2 KRABD5 KRAS KRT18 KRT8 KYAT1 L1CAM L1TD1 L2HGDH LAMA1 LAMA5 LAPTM4B LARS2 LAS1L LCK LCP1 LDHB LEFTY1 LEFTY2 LGALSL LGI2 LHFPL1 LIG1
LIG3 LIMK2 LIN28A LIN28B LINC01089 LINC02210-CRHR1 LINGO1 LINGO2 LIPG LIX1 LLGL2 LMNB1 LMO3 LNX2 LONRF1 LPAR2 LPAR4 LPL LRATD2 LRBA LRP2 LRPPRC LRRC40 LRRC61 LRRC8B
LRRN1 LRRTM4 LSM4 LSM5 LSR LYN LYPLA1 MACROH2A2 MAD2L1 MAD2L2 MAL2 MAP2K6 MAP3K21 MAP3K9 MAPRE2 MARK1 MARVELD2 MASTL MBTD1 MCCC2 MCM3 MCM6 MDFI MDK MDN1
MED12L MED14 MED28 MEGF10 MEIOC MERTK MEST METTL16 MGA MGAT4A MGAT4C MGME1 MGST2 MIF MIIP MIS18A MIS18BP1 MIXL1 MKS1 MLLT11 MMP15 MND1 MOB3B MPHOSPH9 MPP2
MPP7 MPV17L MPZL2 MRE11 MRPL39 MRPL42 MRPS25 MRPS31 MRPS9 MRS2 MSANTD3-TMEFF1 MSH2 MSH6 MSI1 MSI2 MSMO1 MT1X MT2A MTA3 MTARC1 MTF2 MTFP1 MTHFD1 MTMR7 MTRFR
MUTYH MVD MYB MYBL2 MYCN MYL4 MYO3A MYO5B MYO5C MYORG MYSM1 N4BP2 N4BP3 NAALAD2 NANOG NANOGP1 NANOGP8 NAP1L2 NAP1L3 NARS2 NASP NBEA NCAPD2 NDC1 NDC80
NDUFAF7 NEBL NECAB1 NEFH NEFL NEFM NEIL3 NEK2 NEK3 NELL2 NES NETO1 NFXL1 NHSL1 NIF3L1 NIPAL1 NKAIN1 NKAIN4 NLGN4X NLGN4Y NLK NLRP2 NLRP7 NMNAT2 NMU
NODAL NOLC1 NOPCHAP1 NOSTRIN NOTCH1 NPFFR2 NPY1R NR6A1 NRARP NRCAM NRXN3 NSD1 NSUN6 NSUN7 NT5DC1 NT5DC2 NTS NUCKS1 NUDCD1 NUDCD2 NUDT16L2P NUDT21 NUP107 NUP155 NUP160
NUP205 NUP210 NUP37 NUP43 NUP50 NUP62CL NUP93 NUSAP1 NUTF2 NVL OARD1 OC90 OCIAD2 OCLN OGDHL OIP5 ORC1 ORC2 ORC3 OSBPL10 OSBPL9 OSGEPL1 OTULINL OTX2 OXNAD1
P3H2 PABPN1 PAFAH1B3 PAICS PAIP2B PAK1 PAK3 PALD1 PANK1 PAPSS1 PAQR8 PARD6B PARG PARM1 PARP1 PARP2 PARP8 PARPBP PASK PATJ PATZ1 PCCA PCCB PCDH1 PCDH10
PCDH11X PCDH11Y PCDH19 PCDHAC1 PCDHB2 PCDHB3 PCLO PCYOX1L PCYT1B PDCD2L PDE3B PDE7A PDE9A PDGFA PDHA1 PDK3 PDZD4 PECR PEG10 PELI1 PELP1 PEX1 PFAS PGAP2 PGBD5
PGM2L1 PHC1 PHGDH PHIP PHKA1 PHKA2 PHLPP1 PICK1 PIF1 PIK3C2A PIK3C2B PIK3CB PIM2 PIMREG PIPOX PKN3 PKP2 PKP4 PLAAT1 PLAAT3 PLAAT5 PLBD1 PLCG2 PLCH1 PLCXD1
PLEKHA8 PLEKHA8P1 PLEKHB1 PLEKHG3 PLEKHG6 PLEKHH1 PLK1 PLP1 PLS1 PMEL PMS1 PNN PNPLA3 PNPT1 PNRC2 POLA1 POLD3 POLG2 POLR1B POLR3E POLR3G POMK POU2F1 POU5F1 POU5F1B
PPAT PPIL1 PPM1B PPM1E PPM1H PPM1L PPM1N PPP1CC PPP1R16B PPP1R26 PPP1R3B PPP1R9A PPP2R1B PPP2R2B PPP4R4 PPP6R3 PPT1 PRAG1 PRDM14 PRDX2 PREX2 PRIM1 PRKAB2 PRKCB PRKCQ
PRKCZ PRKDC PRKX PRKY PRMT1 PRODH PROM1 PRORP PROSER1 PRPF19 PRPF38A PRPSAP2 PRR11 PRR14L PRSS8 PRTG PRUNE1 PSIP1 PSMB6 PSPH PSRC1 PTBP2 PTCD3 PTCH1 PTGFRN
PTGR2 PTP4A3 PTPN4 PTPN5 PTPN6 PTPRD PTPRF PTPRZ1 PYGM PZP QSER1 R3HDM1 RAB11FIP4 RAB25 RAB39A RAB39B RAB3C RAB3IP RAD54B RAMP2 RANBP1 RAP1GAP2 RAPGEF5 RASGEF1A RASGEF1B
RASL11B RAVER2 RBBP4 RBM12B RBM15 RBM47 RBMX RBPMS2 RCC2 RCCD1 RCHY1 RCN2 RCOR2 REC8 REEP6 RESF1 RFC1 RFC5 RFWD3 RFX3 RFX5 RGS16 RGS5 RHBDF2 RHNO1
RHOF RHOU RHPN2 RHPN2P1 RIC3 RIF1 RIMKLB RIMS2 RIMS3 RMND5A RNASE1 RND1 RND2 RNF125 RNF144A RNF26 RNF44 RNF5 RNFT2 RPA3 RPAIN RPL23 RPP38 RPRD1A RPRM
RPS6KA1 RPUSD3 RRAGD RTCB RTKN RTKN2 RTN4IP1 RUMY1 RUMY2 RUMY3 RUMY4 RUVBL1 SAAL1 SACK1D SAE1 SALL1 SALL2 SALL4 SAP130 SARS2 SART3 SASS6 SBK1 SC5D SCAMP5
SCARB1 SCG3 SCGB3A2 SCLY SCML2 SEC11C SEC61A2 SECISBP2 SELENOI SEMA4C SEMA4D SEMA6A SEMA6B SEPHS1 SEPTIN3 SERINC5 SERPINB9 SERPINI1 SET SETD5 SETD6 SETSIP SEZ6L2 SFN SFRP2
SFXN2 SGO1 SGO2 SHISAL2B SHMT1 SHPK SHROOM2 SIN3A SINHCAF SKIL SKP2 SLAIN1 SLC10A4 SLC16A1 SLC16A10 SLC16A14 SLC16A9 SLC18B1 SLC19A3 SLC22A3 SLC24A2 SLC25A11 SLC25A13 SLC25A39 SLC25A4
SLC25A5 SLC27A6 SLC29A1 SLC29A2 SLC2A1 SLC2A12 SLC2A14 SLC2A3 SLC35F1 SLC37A1 SLC37A4 SLC39A10 SLC39A8 SLC47A1 SLC47A2 SLC4A11 SLC5A6 SLC7A3 SLCO1A2 SLCO4C1 SLF1 SLFN11 SLFN13 SLIRP SLX4IP
SMARCA5 SMARCC1 SMARCD1 SMC1A SMC6 SMPD2 SMS SNRNP200 SNRPA SNRPN SNURF SNX10 SOHLH2 SORBS1 SORD SORL1 SOX2 SOX21 SP4 SP8 SPAG5 SPIN4 SPINK5 SPINT1 SPINT2
SPP1 SPRY3 SPSB4 SPTBN2 SQLE SRBD1 SRGAP3 SRPK1 SRSF12 ST6GAL1 ST6GAL2 ST6GALNAC3 ST8SIA2 ST8SIA3 STAP2 STK26 STK32A STK33 STK38L STON2 STOX1 STRBP STXBP2 SULF2 SULT4A1
SUPT16H SUV39H2 SYCP2L SYNE2 SYT1 SYT17 SYT4 SYT6 TACR3 TADA1 TAF11 TAF15 TAF4B TAF5 TARDBP TARS2 TBC1D1 TBC1D31 TBC1D8 TBCD TBL1X TBL1Y TBXT TC2N TCEA1
TCN2 TCOF1 TDG TDP1 TDRKH TDRP TEAD4 TECR TENT5B TERF1 TESK2 TESMIN TET1 TEX15 TFAM TFB1M TFCP2 TGIF2 THNSL1 THOC3 THSD7A TIAM1 TICRR TIMCC TIMELESS
TKT TM7SF2 TMC7 TMEFF1 TMEM108 TMEM135 TMEM144 TMEM177 TMEM37 TMEM64 TMEM74 TMEM88 TMEM92 TMEM97 TMPO TMPRSS11E TMPRSS2 TMSB15A TNFRSF8 TNNT1 TNPO3 TOM1L1 TOP1MT TOP2A TOX3
TP53 TPD52 TPX2 TRAF4 TRAIP TRAP1 TRIM24 TRIM36 TRIM37 TRIM45 TRIM71 TRIML2 TRMT11 TROAP TSPAN15 TSPAN18 TSPAN33 TSPAN7 TTC19 TTF2 TTI1 TTK TTLL4 TTLL5 TUBB2B
TUBD1 TXLNG TXNDC16 TYW5 UBA2 UBE2C UBE2G1 UBE2T UBE3D UBN2 UCP2 UGP2 UGT3A1 UGT3A2 UGT8 UNC13A UNC13B UNC5C UNC5D UNC93A UPF3B UQCRH UQCRHL USP10 USP28
USP49 USP54 VAMP8 VANGL2 VASH2 VAV3 VIL1 VPS33A VRTN VSIG10L VSNL1 VWDE WBP11 WDCP WDHD1 WDR12 WDR27 WDR33 WDR62 WDR75 WDR89 WFDC2 WNK2 WNK3 WSCD1
XKR5 XPO1 XPO4 XPO5 XPO7 XRCC5 XRCC6 XTBD1 YDJC YEATS4 YTHDC1 ZBTB3 ZBTB39 ZC4H2 ZDBF2 ZDHHC13 ZDHHC15 ZDHHC22 ZFP42 ZGRF1 ZHX2 ZIC2 ZIC3 ZIC5 ZIK1
ZKSCAN3 ZKSCAN4 ZKSCAN7 ZMAT4 ZMYM1 ZMYM2 ZMYM3 ZMYND8 ZNF107 ZNF117 ZNF136 ZNF146 ZNF185 ZNF208 ZNF217 ZNF267 ZNF280B ZNF286A ZNF286B ZNF334 ZNF423 ZNF429 ZNF462 ZNF48 ZNF483
ZNF486 ZNF490 ZNF493 ZNF506 ZNF518A ZNF532 ZNF551 ZNF595 ZNF600 ZNF663P ZNF670 ZNF679 ZNF704 ZNF708 ZNF711 ZNF716 ZNF718 ZNF722 ZNF726 ZNF728 ZNF729 ZNF732 ZNF735 ZNF770 ZNF836
ZNF841 ZNF852 ZNF880 ZNF90 ZNF91 ZNF99 ZNRF3 ZRANB3 ZSCAN10 ZSWIM5
